Entrainment Binds Higher Order GSE115244 2
Mus musculus, Enrichr library RNAseq Automatic GEO Signatures Mouse

Study: GSE115244
Set type: genes differentially expressed between conditions of a GEO RNA-seq study

Up-regulated or higher (250):
1700028J19Rik, 2410002F23Rik, 3110070M22Rik, Abca1, Acacb, Acss2, Adcy7, Agrn, Alg10, Alms1, Ankrd52, Ankzf1, Aopep, Arfgap2, Arhgap11a, Arhgap19, Arhgef25, Arsi, Astn2, Atad2, Atad5, Bach2, BC030336, BC030499, Bcar3,
Bhmt2, Brca1, C4b, Ca11, Casp2, Ccdc107, Ccne1, Cdan1, Cdc23, Cdc45, Cdc6, Cdca7l, Cdk5rap2, Cdr1, Cdt1, Cemip, Cenpe, Cenph, Cenpk, Cenpu, Cep152, Cep192, Cers6, Chaf1a, Chrd,
Chtf18, Ckap2, Clspn, Cntrob, Col11a2, Colgalt1, Coro6, Creb5, Crocc, Ctnnal1, Dbf4, Ddx60, Dennd2b, Dennd4b, Dgkd, Dgkh, Dhtkd1, Dnah2, Dnmt1, Dock9, Dsn1, Echdc2, Ezh2, Flna, Fus,
Gbp3, Gbp7, Gfap, Ggt7, GM10040, Gm20111, Gm26992, Gm28035, Gm28437, Gm28635, Gm38356, Gprc5b, Grip2, Gripap1, Gtpbp2, H2ac19, Haus5, Hdac3, Hells, Hhip, Hoxd11, Hr, Hspb3, Ifi27, Ifit2,
Ifit3, Ift172, Ing4, Iqsec3, Irf7, Itga7, Kcna1, Kcnt1, Kdm5c, Kif13b, Kif18a, Kif20b, Kif23, Kifc2, Klhl29, Kntc1, Krt12, Lgals3bp, Lig1, Lonrf3, Lrp1b, Luc7l2, Man1a, Map3k12, Map4k2,
Mapk8ip3, Mast2, Mcm2, Mcm3, Mcm4, Mcm5, Mcm6, Mcm7, Mdc1, Med23, Mki67, Mllt3, Atr, Mms22l, Mms19, Msi2, Mtmr4, Mtrnr2l7, Mx2, Myo9b, Naa15, Nasp, Nbn, Ncapd2, Nop56,
Nup107, Nup155, Nxnl1, Oas1b, Onecut2, Oprd1, Pacsin2, Parp2, Pcna, Pdzd7, Pfas, Phf19, Pidd1, Pla2g4c, Plcg1, Plk4, Pnma2, Pola2, Pold1, Pole, Pou6f1, Ppan, Ppfia3, Prc1, Prickle2,
Prim1, Prim2, Ptpn3, Ptprc, Racgap1, Rad51ap1, Rad54b, Rap1gap, Rbl1, Recql4, Rmnd1, Rnf135, Rnf213, Rnf225, Robo3, Rora, Rpl32, Rpl5, Rtel1, Rtp4, Sars1, Septin4, Sgsm3, Slc12a4, Slc30a3,
Slc38a1, Slit1, Smc2, Smg5, Snhg11, Snrnp70, Sorbs1, Sorl1, Spag5, Spice1, Srsf1, Srsf6, Stam, Stat1, Stat2, Syngap1, Tap1, Tbc1d1, Tcf19, Tcf4, Thg1l, Tia1, Ticrr, Timeless, Tmem181a,
Tnfrsf22, Tonsl, Topbp1, Tpcn2, Tpx2, Trmt11, Ttc14, Uhrf1, Utrn, Vipr2, Vps16, Wdfy3, Wdhd1, Wdr1, Wdr62, Wdr90, Wee1, Xaf1, Xirp2, Xndc1, Zbed6, Zfas1, Zfp101, Zfp414, Zgrf1

Down-regulated or lower (250):
1810055G02Rik, 2310022A10Rik, 4930529C04Rik, Adgra1, Ajap1, Alkbh5, Ankle1, Ankrd12, Aplp1, Arf3, Atp1a1, AW822252, Azgp1, BC024978, Bmp2k, Bmp3, Bod1l, Btnl10, Bud13, C2cd2l, C5ar2, Ca10, Cacna1e, Cacna2d4, Cacng3,
Calb1, Camk2a, Caps2, Cbarp, Cdk8, Chl1, Chpt1, Chrm1, Chst1, Chst2, Clstn1, Cnksr2, Cntn3, Comt, Cplx2, Cracdl, Creg2, Csnk2a1-ps3, Ctcfl, Cx3cl1, Cyfip2, D430041D05Rik, Dbpht2, Dcbld2, Ddx3y,
Dgkb, Dhx16, Dnajc21, Dpy19l3, Dync2i1, Ebf1, Egfl6, Eif2s3y, Elp6, Enpp2, Entpd4b, Ephx3, Esyt2, Ets2, Fam78b, Fdft1, Fer, Ferry3, Fhl3, Foxf2, Fyco1, Gabbr2, Galntl6, Gas7, Gdf1,
Gfra2, Gipc2, Gm10134, GM10217, Gm10797, GM11027, GM11042, Gm11225, Gm14667, Gm14917, Gm15304, Gm15515, GM17571, Gm19087, Gm21092, Gm2163, GM21961, Gm29013, Gm43498, Gm5111, Gm5934, Gm7337, Gm7389, Gm9443, Gnaz,
Golgb1, Golm2, Gpatch1, Gria3, Grik3, Grin2a, Gsg1l, Gstt3, Gucy1a1, Hmgcr, Hpcal4, Igfn1, Il18r1, Ipcef1, Kalrn, Kcna2, Kcnh4, Kcnip3, Kcnv1, Kdm5d, Kdr, Klf11, Klhl21, Klkb1, Klra2,
L1cam, Lca5l, Ldlr, Lingo1, Lrrc8a, Lrtm2, Lypd1, Lzts3, Map9, Mmp17, Mrip-ps, Ncam2, Ncan, Nefm, Nek10, Nfia, Ngef, Nnt, Npffr1, Nptx1, Nptxr, Npy1r, Nrp2, Nsg2, Ntm,
Nupr1, Ogfrl1, Olfm1, Or2h1b, Otof, Paip1, Palmd, Pate9, Pcdh1, Pcsk2, Pcyt1b, Pde6a, Pdk4, Pecam1, Pet117, Pick1, Pigk, Pik3r5, Plekhg3, Ccn3, Pnma8c, Ppm1h, Prag1, Prrg3, Prune2,
Ptges3l, Ptprn2, Ptprt, Rabgap1, Rasgrf2, Rcsd1, Rflnb, Rgs4, Cck, Rnaseh2b, Rorb, RP23-296K6.1, Rps2-ps10, Rsph4a, Rtn4r, Samtor, Sass6, Selenot, Sema3a, Sema6a, Slc24a4, Slc31a2, Slc35f1, Slc39a1, Slc39a10,
Slc39a2, Slc6a5, Slc8a2, Slc9b2, Slx1b, Smpd3, Smpd4, Sort1, Spag6l, Spop, Spry2, Srebf2, St8sia1, Stmn2, Stx1b, Stx4a, Sv2b, Synrg, Syt1, Syt11, Syt7, Tamalin, Thra, Tmco1, Tmem121b,
Tmem130, Tmem132a, Tmem163, Tmem47, Tmem87a, Tmem9b, Tnfaip8, Tnfrsf11a, Tnr, Tor1aip1, Tox, Trim25, Trp53i11, Tspan7, Unc5d, Usp53, Uty, Vangl2, Vps37a, Wars2, Wtap, Zfp37, Zfp46, Zfp966, Zwint
